Gene list: CRCGN012_HEPG2_24H:H02
Species: Homo sapiens
Database: Harmonizome dataset Carcinogenome Chemical Perturbation Carcinogenicity Signatures
Description: 1-amino-2-methylanthraquinone 19.8 um perturbation at 24 h in HEPG2 (Carcinogenome)
Set type: small molecule perturbation
Association: gene-small molecule perturbation associations by differential expression of gene following small molecule perturbation
Measurement: gene expression by L1000 assay

Increased expression (56):
- P4HTM (prolyl 4-hydroxylase, transmembrane)
- HOXA10 (homeobox A10)
- TXNRD1 (thioredoxin reductase 1)
- VAT1 (vesicle amine transport 1)
- MTHFD2 (methylenetetrahydrofolate dehydrogenase (NADP+ dependent) 2, methenyltetrahydrofolate cyclohydrolase)
- RAP1GAP (RAP1 GTPase activating protein)
- ADGRE5 (adhesion G protein-coupled receptor E5)
- GSTZ1 (glutathione S-transferase zeta 1)
- HSD17B11 (hydroxysteroid 17-beta dehydrogenase 11)
- MAMLD1 (mastermind like domain containing 1)
- PCK2 (phosphoenolpyruvate carboxykinase 2, mitochondrial)
- ANO1 (anoctamin 1)
- DYNLT3 (dynein light chain Tctex-type 3)
- TNFRSF21 (TNF receptor superfamily member 21)
- ABCC5 (ATP binding cassette subfamily C member 5)
- SRC (SRC proto-oncogene, non-receptor tyrosine kinase)
- NFKBIA (NFKB inhibitor alpha)
- HERC6 (HECT and RLD domain containing E3 ubiquitin protein ligase family member 6)
- ABCB6 (ATP binding cassette subfamily B member 6 (LAN blood group))
- HOXA11 (homeobox A11)
- NUDT9 (nudix hydrolase 9)
- PPP1R13B (protein phosphatase 1 regulatory subunit 13B)
- RBM15B (RNA binding motif protein 15B)
- CSK (C-terminal Src kinase)
- E2F2 (E2F transcription factor 2)
- DHX29 (DExH-box helicase 29)
- PLS1 (plastin 1)
- SPDEF (SAM pointed domain containing ETS transcription factor)
- MVP (major vault protein)
- CDC45 (cell division cycle 45)
- STAP2 (signal transducing adaptor family member 2)
- HMOX1 (heme oxygenase 1)
- EPN2 (epsin 2)
- CIAO3 (cytosolic iron-sulfur assembly component 3)
- SUV39H1 (SUV39H1 histone lysine methyltransferase)
- NANOS3 (nanos C2HC-type zinc finger 3)
- SFTPB (surfactant protein B)
- POLD4 (DNA polymerase delta 4, accessory subunit)
- AARS1 (alanyl-tRNA synthetase 1)
- PYGL (glycogen phosphorylase L)
- PRKCD (protein kinase C delta)
- PKN1 (protein kinase N1)
- ABHD4 (abhydrolase domain containing 4, N-acyl phospholipase B)
- TRAPPC12 (trafficking protein particle complex subunit 12)
- DUSP6 (dual specificity phosphatase 6)
- ATG9A (autophagy related 9A)
- NR1H2 (nuclear receptor subfamily 1 group H member 2)
- MYC (MYC proto-oncogene, bHLH transcription factor)
- SLC47A1 (solute carrier family 47 member 1)
- GPATCH8 (G-patch domain containing 8)
- DDIT4 (DNA damage inducible transcript 4)
- RAB5C (RAB5C, member RAS oncogene family)
- ID2 (inhibitor of DNA binding 2)
- CCDC92 (coiled-coil domain containing 92)
- XPOT (exportin for tRNA)
- CLTCL1 (clathrin heavy chain like 1)

Decreased expression (56):
- DNAJA3 (DnaJ heat shock protein family (Hsp40) member A3)
- SLC35F2 (solute carrier family 35 member F2)
- ARID5B (AT-rich interaction domain 5B)
- ALDOC (aldolase, fructose-bisphosphate C)
- PKIG (cAMP-dependent protein kinase inhibitor gamma)
- HMGCS1 (3-hydroxy-3-methylglutaryl-CoA synthase 1)
- EGF (epidermal growth factor)
- CD320 (CD320 molecule)
- PCNA (proliferating cell nuclear antigen)
- CRELD2 (CRELD disulfide isomerase 2)
- ZNF586 (zinc finger protein 586)
- TM9SF3 (transmembrane 9 superfamily member 3)
- ENOPH1 (enolase-phosphatase 1)
- LDHD (lactate dehydrogenase D)
- GDPD5 (glycerophosphodiester phosphodiesterase domain containing 5)
- PLEKHJ1 (pleckstrin homology domain containing J1)
- RPS5 (ribosomal protein S5)
- ADI1 (acireductone dioxygenase 1)
- TUBB6 (tubulin beta 6 class V)
- CDKN1B (cyclin dependent kinase inhibitor 1B)
- FSTL1 (follistatin like 1)
- VDAC1 (voltage dependent anion channel 1)
- MAP7 (microtubule associated protein 7)
- NGRN (neugrin, neurite outgrowth associated)
- OXA1L (OXA1L mitochondrial inner membrane insertase)
- PAM16 (presequence translocase associated motor 16)
- JPT2 (Jupiter microtubule associated homolog 2)
- S100A4 (S100 calcium binding protein A4)
- PGAM4 (phosphoglycerate mutase family member 4)
- PPP2R3C (protein phosphatase 2 regulatory subunit B''gamma)
- ZNF302 (zinc finger protein 302)
- NUCB2 (nucleobindin 2)
- MSMO1 (methylsterol monooxygenase 1)
- HMGCR (3-hydroxy-3-methylglutaryl-CoA reductase)
- BIRC2 (baculoviral IAP repeat containing 2)
- CLCC1 (chloride channel CLIC like 1)
- ZNF263 (zinc finger protein 263)
- SQOR (sulfide quinone oxidoreductase)
- CASP8AP2 (caspase 8 associated protein 2)
- FGFR4 (fibroblast growth factor receptor 4)
- NHLRC2 (NHL repeat containing 2)
- COG2 (component of oligomeric golgi complex 2)
- AZGP1 (alpha-2-glycoprotein 1, zinc-binding)
- LSM5 (LSM5 homolog, U6 small nuclear RNA and mRNA degradation associated)
- BNIP3 (BCL2 interacting protein 3)
- MRPL49 (mitochondrial ribosomal protein L49)
- EIF4E (eukaryotic translation initiation factor 4E)
- TOMM34 (translocase of outer mitochondrial membrane 34)
- SCAND1 (SCAN domain containing 1)
- CTNND1 (catenin delta 1)
- PPY (pancreatic polypeptide)
- SNN (stannin)
- SUCO (SUN domain containing ossification factor)
- FLNC (filamin C)
- CA2 (carbonic anhydrase 2)
- ZNF91 (zinc finger protein 91)
